# Fosl1 KO mouse GSE43695 sample 2301

Organism: Mus musculus
Source: Enrichr library Gene Perturbations from GEO
Set type: genes differentially expressed after knockdown, knockout, mutation or overexpression of the named gene
Resource: http://www.ncbi.nlm.nih.gov/geo/

Up-regulated or higher (357):
Syt12, Ccnb1, Ms4a6c, Sting1, Irgm1, Cxcl13, Hexb, Apod, Fcgr2b, Ccl8, Kdelr3, Tm4sf19, Gda, E2f8, Slc29a3, Rap2b, Gm4841, Plcd4, Tap1, Gatm, Gpr176, Eda2r, Ccr9, Ifi205, Col1a2,
Akr1b8, Cip2a, Vav1, Eif2ak2, Havcr2, Lox, Mki67, Gdf15, B4galt6, Zbp1, Oasl2, Oas3, H2-Ea, Cxcl9, Fblim1, C1qa, Spp1, Tpx2, Oas2, Arg1, Rnase2a, Cfp, Mx1, Tnip3, Ccl22,
Hmox1, AI607873, Zranb3, Chrna7, Gfpt2, Msr1, Slc39a14, Itga5, Fstl1, Selp, Bcl3, Socs3, Mthfd2, BC023105, Mastl, Or5v1b, Ifi44, Tnfrsf12a, Tnfrsf10b, Egr1, Ackr3, S100a14, Cers3, Cx3cr1, Serpina3m,
Lgals1, Cd200r1, Col8a1, Gpnmb, AU018091, Mela, Il2ra, Gla, Ifi211, Lat2, Slc7a8, Lama1, Sprr1a, Ch25h, Cfb, Dglucy, Mmp14, Cotl1, Col3a1, Thbs1, Cdkn1a, Nxpe5, F13a1, Clcn5, Egr2, Apoc2,
Lgals3, Tgm1, Ifit3, Pgf, Gbp5, Zfp385a, Bhlhe40, Ccl7, Aaas, Il6, Lgals3bp, Cpxm1, Lilrb4a, Ltbp2, Adamts4, Disp2, Enc1, Ighv1-53, Mest, Apoe, Cep55, Fcrl2, Ddx60, Npl, Ccng1,
Ly86, Hcn1, Sesn2, Sh3bp2, Slfn1, Lair1, Nnmt, Retnla, Ankrd1, Ifit1, Serpina3f, Ccl3, Cd109, Fn1, Tnc, Prrg4, Fcgr4, Mlkl, Prg4, Serpina3n, Ackr1, Il1rn, Clca2, Trim30a, Rsad2,
Fscn1, Ms4a4a, Iigp1b, Bdkrb1, Crct1, Xaf1, Tnfsf18, Ddias, Clca1, Cldn4, Ccl12, Ms4a7, Aif1, Chsy3, Ccr5, Areg, Mt1, Rab3il1, Pla1a, Fkbp5, Tbc1d2, Ppp1r13l, Slc19a2, Sfrp1, Apobec1,
S100a4, Ccl2, Rtp4, D17H6S56E-5, Ube2c, Lif, Plau, Cd68, Serpinb9b, Usp18, Bcl2a1d, Sgo2a, Ctss, Cenpe, Slc7a5, Anln, Ca13, Pi15, Gadd45g, Mmp12, Slfn8, Slc11a1, Cxcl14, Vcan, Serpina3h,
Mafb, Sh3pxd2b, Saa4, Slamf9, Mmp8, Ptger4, Lhfpl2, Serpine1, Col5a2, Ptafr, Itgam, Sfn, Itgae, Folr2, Ccr1, Gas2l3, Adgrg5, Cemip, Pld4, C3ar1, Lrrc25, Fgf2, Tex52, Tnfsf9, Anxa8,
Bcl2a1a, Trim30d, Tlr9, Isg15, Phlda1, Snai1, Tlr13, Ccl9, Krt18, Brinp1, Atp8b1, Emilin2, Asf1b, Ccr2, Igf1, Nkx2-9, Saa3, Ccdc80, Bst2, Lgmn, Coro2a, Oas1a, Clec5a, Podn, Mboat1,
Sbno2, Inhba, P2ry6, Tarm1, Atf3, Trem2, Dhx58, Phlda3, Hal, Milr1, Ppa1, Ccn1, Myc, Angptl4, Mt2, Gm5424, Oasl1, Aoah, Slc37a2, Birc5, Aurkb, Arhgap11a, C1qb, Mx2, Hpgds,
Fam110d, Mgp, Il1r2, Cyth4, Siglec1, Ccl17, Gjb4, Dbn1, Ckap2, Cxcl10, Plekho2, Ccn4, Ms4a6d, Fst, B4galt5, Abcb1b, Ifi27l2a, Mmp13, Apol9b, Scarb1, P4ha3, Emilin1, Tnfrsf23, Fcgr3, Osmr,
Ifi44l, Col1a1, Fcgr1, Vsig4, Medag, Gm3579, Lilrb4b, Tubb6, Ccna2, Prr11, Wfdc17, Mmp19, Mmp3, Gpr35, Cd80, Tgfbi, Nek6, Clec4n, Dcstamp, Ccnb2, Slfn4, Orm1, Timp1, Coxfa4l3, Gna15,
Nlgn2, Adgre1, Tfpi2, Tspan4, Litaf, Psrc1, Cd86, Gtse1, Chl1, Csf2rb, Ly6g6c, Has2, Cdk1, Ereg, C1qc, Ptges, Serpine2, Rgs16, Plk1, Stat2, Irf7, Ctsd, Rnf213, Gas7, Csf2rb2,
Pappa, Eln, Ncapg2, Slc4a11, Cyp7b1, Plac8

Down-regulated or lower (243):
9330159F19Rik, Aass, Abca17, Abca5, Abi3bp, Ablim3, Ace2, Acoxl, Acss1, Adcy8, Adgre4, Adra1a, Agmo, Akap5, Alas2, Aldh6a1, Aox3, Apln, Aplnr, Ar, Arhgef38, Atp6v1b1, Atp6v1c2, Atp7b, Bambi,
Bank1, BC048546, Bcan, Bex1, Bex4, Bmp6, Bmpr1b, C730037M02Rik, Cadm1, Calcoco1, Cavin2, Cd79b, Cdh13, Cdh16, Cdkl5, Ces1e, Ces1f, Ces2g, Cftr, Chad, Chrdl1, Clca1, Cnksr2, Colgalt2, Colq,
Cox7a1, Cox8b, Cped1, Cpm, Cst8, Cstdc2, Cxcr5, Cyp1a1, Cyp2b10, Cyp39a1, Cyp4a12b, Cytl1, D630029K05Rik, Dapk2, Dpep1, Ear1, Ear10, Ear12, Ecm2, Edn3, Ednrb, Elapor1, Epm2a, Fabp1, Faim2,
Fam124b, Fbxl13, Fcer2a, Fcmr, Fgf1, Fgfr2, Fgfr4, Fibin, Fmo3, Fmo5, Glb1l3, Glp1r, Glycam1, Gmnc, Gp2, Gria1, Gstm1, Gstm6, H2-Ob, Hc, Hilpda, Hmgcs2, Hopx, Hykk, Igfbp3,
Igfbp6, Igh-VX24, Ighg3, Igk-V28, Igkc, Igkv19-93, Igkv4-55, Igkv4-59, Igkv4-68, Igkv4-80, Igkv5-43, Igkv6-15, Igkv6-20, Igkv8-19, Igkv8-30, Inmt, Irs1, Irx2, Itga8, Itih4, Itih5, Itprid1, Kcna2, Kcnj13, Kcnk2,
Klf15, Krt79, Lama3, Ldhb, Lepr, Lgi3, Limch1, LOC435333, LOC637260, Lrat, Lrp3, Lrrc26, Ltbp4, Lypd2, Mamdc2, Maob, Map3k20, Mb, Mcc, Met, Mir568, Mme, Mmp15, Ms4a1, Muc5ac,
Muc5b, Myct1, Myh7, Myl4, Myl7, Naaladl2, Nav2, Nckap5, Npr3, Npw, Nr1d1, Ear2, Nr3c2, Nrn1, Ociad2, Ogn, Olfml2a, Or13p4, Pcolce2, Pde8b, Pglyrp1, Phactr1, Pigr, Pla2g1b, Pla2g2d,
Plce1, Pof1b, Pon1, Ppbp, Ppil6, Ppp1r14c, Prmt8, Ptgfr, Rab6b, Rasgrf2, Rasgrp3, Reps2, Rgs13, Rmdn2, Rnf144a, Rnf186, Rtkn2, S100g, Scgb1c1, Scgb3a1, Scn3a, Scube2, Sema3a, Serpina1b, Serpinb10,
Slc10a5, Slc16a11, Slc19a3, Slc38a4, Slc38a5, Slc4a1, Slc4a5, Slc5a12, Slc6a4, Slco4c1, Smad9, St6galnac3, Stmn2, Svs5, Tacr1, Tas2r135, Tbata, Tbc1d30, Tceal1, Tcf21, Tfcp2l1, Tff2, Thbs3, Tinag, Tmeff2,
Tmem100, Tmem132d, Tmem45b, Tmt1a2, Tmt1a3, Tnni3, Tppp, Tppp3, Tril, Tspan12, Tspan15, Tspan18, Tst, Tstd2, Ttc6, Vipr2, Vnn3, Zfp931

Study: GSE43695
